Organism: Homo sapiens
Source: Harmonizome dataset LINCS L1000 CMAP CRISPR Knockout Consensus Signatures
Set type: gene perturbation
Association: gene-gene associations by differential expression of gene A following perturbation of gene B
Measurement: gene expression by L1000 assay

Increased expression (250):
SERPINB2, S100A9, CXCL8, CHAC1, PI3, KRT6A, KRT5, CNTN1, TUBB2A, S100A8, KRT14, HMGCS1, FABP5, MT1X, RNF167, TIMM22, SPRR1B, PDZK1IP1, KRT6B, PTHLH, LCN2, SNCA, TRIM29, DNAJB9, MS4A3,
MT1E, BPGM, XIC, RELB, SLC2A5, HMOX1, BASP1, PITX3, SFN, CXCL1, CA12, FGFBP1, PPP1R15A, S100A12, DSG3, STC2, TACSTD2, S100A7, SCGB2A2, GNAS, MT1HL1, SAT1, MKNK2, DDIT3, SPRR3,
ELANE, LTF, SPRR2B, IRS2, RAD23B, ANXA1, CEACAM8, ALOX5AP, KRT15, RNASE2, ELL2, CXCL3, GAP43, S100A2, KLK10, BMP2, PKP1, MAP1LC3B, HERPUD1, SPATS2L, AOC1, TNFSF10, MT1H, CSRP3, S100A11,
DNAJB2, GPM6B, SLC7A5, RNASE3, BBOX1, CHI3L2, CXCL14, SPRR1A, TP63, GPRC5A, MT2A, IL33R, CDKN1A, LYPD3, KRT17, SOX4, DDR2, HSPA5, MEN1, PLK2, NDRG1, NIBAN1, AHCYL1, AMACR, SLC6A14,
SLC16A1, TENT5A, SQSTM1, CSRP2, CSTA, MXI1, PTPRZ1, AKAP12, EIF2AK3, ASNS, ADM, NMB, DEFB4A, KPNA4, PCDH9, ATF3, FBXO11, PRTN3, CXCL2, MMP8, PCOLCE2, DNAJC6, GNA13, DEFA4, TNFAIP6,
RSRC2, BCAT1, YBX3, BTG1, ZFP36L2, FOSL1, ASS1, CORO2B, MT1G, CRYAB, VSNL1, AZU1, ZNF91, ZYX, SLC2A1, SERPINB5, ABLIM1, XBP1, SEC62, AMMECR1, LYN, CEBPG, RIPK2, SALL1, LRRN3,
GABRP, RGS4, RGS20, TLK2, HBD, PPBP, GLUL, EIF1, S100P, BPI, RBM34, RBMS1, GATAD2A, FGF1, WARS1, SLC3A2, SYT11, TNFRSF12A, AREG, TRPM3, CHI3L1, S100A10, CEMIP, FBN2, SLC1A3,
NMRK1, HSP90AA1, PLAU, EIF5, COTL1, SLPI, BAMBI, CLTB, CNOT4, ATF4, CXADR, GFAP, GALNT14, KLF4, TFPI2, FOXC1, GADD45A, GABARAPL1, CTH, GM2A, SATB2, KCNJ16, CALB1, RHOB, ABHD4,
AHNAK2, RRAGC, PLAUR, PDZD8, CTNNA2, KRT16, CNN3, NOL3, BRD2, NFIL3, GRN, CALML3, MARK4, CX3CR1, DTNA, CYP27B1, SLC7A1, MLLT11, CTSG, EREG, PLS3, SCEL, RALA, CRCT1, LARP6,
STAM, ZFAND5, BMP7, HSPA2, CLPTM1, MAFF, GABPB1, SCN3A, RALGDS, SYBU, BCL6, RCAN1, HLA-B, KRT1, DLST, PMP2, CD9, SMAD3, ARMCX3, RTN4, MSX1, MNDA, FOXD1, ELMO1, AQP4

Decreased expression (249):
RPS4Y1, LY6E, CCL19, TIMM17B, TSPAN13, PTGIS, DLK1, PEG3, LYZ, C2CD5, C7, GAS1, BST2, ADGRG2, COL3A1, CFH, MB, POLE2, MGP, PHTF2, NUSAP1, HSD17B2, MAD2L1, RARRES2, CDK1,
THYN1, NNMT, LUM, ENPP2, GCHFR, TMEM165, PLK1, CILP, UBE2C, PXMP2, TMSB15A, DAPK1, ANXA4, LGALS13, IGF1, MRPL12, PDGFRA, DCN, TMT1A, ZFPM2, RPA3, MANSC1, HADHA, CP, TMEM106C,
SKIC2, SELENOP, APOH, TOP2A, UGT2B15, PDGFC, KLF5, TACC3, LSM6, DLGAP5, CENPM, NPTX2, UGT2B28, TNNI2, CRP, TSPAN8, IMPA2, CHEK2, CYP3A5, HMGB2, LY75, RBM3, ZBED5, PRPS2, ASPN,
NAAA, CPT1A, COL14A1, TNFSF13B, SELENOW, TBC1D9, CCNB2, TMEM14B, AURKB, HLA-DPA1, MDK, CPB1, ZBTB18, DES, TIA1, CRYZ, NDC80, MGST2, CIRBP, CCL21, STMN1, PBX1, PDLIM3, GINS1, DTYMK,
NDN, SERPINF1, CBX3, SERPINA7, HOXC6, HBB, COL6A2, MYO5C, NCAPD3, AKAP7, RACGAP1, AEBP1, RUVBL1, ADGRG6, GINS2, TBCD, STEAP1, FANCG, PDGFRL, BAD, GRB14, SKIC8, PDE10A, EEF1A2, EIF1AY,
IGFBP1, ZNF217, COL1A2, PLN, TMPRSS4, NPY1R, TMX4, ENPP1, PCOLCE, PRIM1, MAGED1, LIG1, RMI1, VRK1, FBXO21, BIRC5, SEMA3C, RAMP1, IARS2, IFI44, VWA1, BGN, RBM47, ATF1, CD52,
ELOVL6, CPVL, SLIT2, FGL1, GTSE1, CTSK, MEOX1, KIF18B, NSL1, SNRPG, DCK, ANGEL2, FIS1, ADH1B, RTN1, HLA-DMB, LSM2, DPYSL3, ALB, FRZB, C4BPB, FKBP3, INPP5A, AKR7A2, ISYNA1,
IDH2, PLA1A, MGMT, FBLN1, DGLUCY, CD93, TMEM204, CASP8, MYRF, AMIGO2, APOB, SPC25, BICC1, C4BPA, CCNE2, ALDH1A1, COMMD8, C9, CKS1B, RAB20, ELK3, OIP5, ADGRF5, ITIH2, COL4A3,
C5orf15, GNA11, PROM1, PPA2, NIPSNAP2, COLEC11, CDC7, ZSCAN18, PCGF2, TRIM14, ZWINT, TRIP13, HPGD, FANCL, SLC16A6, PRKCB, CXCL12, LGALS4, UNG, WDR7, GAMT, SLC29A1, NPM3, IQGAP2, TAGLN,
AHR, AKR1C3, ARID4A, PPP2R3C, PPFIBP2, HPF1, AHSG, HMMR, PTPN3, LAMP5, STOML2, HNMT, PBX3, STAP2, ICAM2, DCXR, ADH1C, SIVA1, RNF144A, MCM5, HOXD1, NUP85, HDAC1, GLOD4

Set: KPNB1
karyopherin (importin) beta 1. Nucleocytoplasmic transport, a signal- and energy-dependent process, takes place through nuclear pore complexes embedded in the nuclear envelope. The import of proteins containing a nuclear localization signal (NLS) requires the NLS import receptor, a heterodimer of importin alpha and beta subunits also known as karyopherins. Importin alpha binds the NLS-containing cargo in the cytoplasm and importin beta docks the complex at the cytoplasmic side of the nuclear pore complex. In the presence of nucleoside triphosphates and the small GTP binding protein Ran, the complex moves into the nuclear pore complex and the importin subunits dissociate. Importin alpha enters the nucleoplasm with its passenger protein and importin beta remains at the pore. Interactions between importin beta and the FG repeats of nucleoporins are essential in translocation through the pore complex. The protein encoded by this gene is a member of the importin beta family. Two transcript variants encoding different isoforms have been found for this gene. [provided by RefSeq, Feb 2013] (NCBI Entrez Gene Database, 3837)
Link: https://ncbi.nlm.nih.gov/gene/3837
